# Htert-Hma Myometrial Forskolin Interleukin-1Β GSE134896 4

Organism: Homo sapiens
Source: Enrichr library RNAseq Automatic GEO Signatures Human
Set type: genes differentially expressed between conditions of a GEO RNA-seq study

Up-regulated or higher (250):
ATP6V0A1, SORBS2, ZNF219, RASSF2, TPRA1, AKR1C3, COL8A1, SLC7A2, UGP2, CEBPD, SOD2, CCL20, TCIM, CDC14A, TRPM4, SLC19A2, MOCS1, RIC1, AREG, PTX3, ICAM4, SLC25A37, CA8, PRICKLE2, WNT5A,
IL36G, TTC21B, GK, SLC46A3, CXCL3, KLHL5, COL3A1, IFNGR2, CLU, ZNF189, GRAMD2B, SQOR, CAVIN2, SMIM3, MAN2B1, AGPAT4, BIRC3, KLF9, HLA-F, BTN2A2, HIP1R, TMEM132A, HS3ST3B1, FOXO4, ICAM1,
CTSS, SAA1, MAFF, EGLN1, SLC12A7, TRIML2, NPC1, NNMT, TNFAIP6, LUM, COL5A2, IFNGR1, PLAT, MYPN, CLUHP3, JAK1, AIM2, PARP14, CSF2, MAP3K8, TMEM165, NFKB1, NFKBIA, ATP1A1, NECTIN2,
HOMER1, CKAP4, TIPARP, RELB, SAT1, CCL3, KCTD12, TAP1, CXCL2, EPB41L4B, AKR1B1, TP53I3, GALNT1, PDLIM4, CCDC107, CMAHP, TLR2, ROS1, TMEM217, ALCAM, JPH2, NUAK1, OTUD7B, SERPINA1, HBP1,
HECW2, TRIP10, PNRC1, PLPP3, EBF2, CNOT12, GBE1, KIF21A, TGIF1, MAP2, AKR1C2, HLA-A, IL32, TMEM265, AMOTL1, CD276, ERAP1, PCSK5, SDC4, FSTL3, FADS3, SULF1, TNFAIP2, AKR1C1, TMPRSS11E,
ANKRD1, ITPKC, IRAK3, COL4A1, TAPBP, YBX3, TBX2, CHPT1, EOGT, IL6, SEC14L2, ITGAV, CLCF1, ACADVL, UBD, TMEM164, SERPINA9, SLC11A2, WWC1, STXBP5L, PPP1R3B, COL6A1, ITGA5, TRIM22, CACNA1C,
KIF13B, PTGES, ARHGEF40, PXYLP1, NCOA7, CXCL5, KCTD16, GBP2, S100A10, S1PR1, TNIP1, SLC39A14, ABLIM3, JCAD, NAMPT, TSC22D3, C1QTNF1, TRIM16, AHR, ALDH3A2, SRPX2, ADD3, GABARAPL1, HSPB8, IRS2,
CCL2, JUNB, CSRNP1, COL17A1, MAN1A1, CXCL8, STK10, SERPINE1, PIM2, LRRK2, NRCAM, PGR, IDO1, ZCCHC17, GIPR, PCDH17, FOSL2, FLRT3, PANX1, TNFAIP3, SLC2A6, IL7, HLA-E, CSF3, MXRA7,
P4HA2, ATP11B, RNF150, MT2A, DIAPH2, PBLD, GCLC, MEIS3, ELOVL7, RMND5A, EBI3, CLSTN3, ADPRHL1, PIGV, PTPRJ, BMP1, FGD4, HLA-B, ZFP36, NINJ1, CXCL1, RCAN1, C3, TMEM120B, NFKB2,
SNTB1, MGAM, PIEZO1, ST3GAL1, MYO1B, CA12, FADS1, GPX3, MAMDC2, RNF144B, ZDHHC9, TP53I13, BAMBI, ZC3H12A, RCN3, KLF4, DDAH2, DCN, MMP19, CD82, MARCHF10, HELZ2, PSMD8, MKNK2, SELENOM

Down-regulated or lower (250):
ABL2 AC008522.1 AC013461.1 ACTA2 ADAM19 ADAMTS1 ADAMTS6 ADAMTSL1 ADGRL2 ADRB2 ADTRP AFAP1 AJAP1 AK5 AKAP12 AL133244.1 AMIGO2 ANGPT1 ANLN ANTXR2 ARHGAP11A ARHGAP18 ARHGAP29 ARHGDIB ARL6IP1
ASB1 ASPH ASPM ATP8A1 ATP8B1 AXL BCAR3 BMAL2 BUB1B C2CD2 CCBE1 CCDC85C CCNB3 CCND1 CD24 CD274 CD44 CDK17 CENPF CEP170 CH17-472G23.4 CHML CKAP2 CKAP2L CLEC2B
CLMP CNIH3 COL13A1 CORO1C CORO2B DCBLD2 DIRC3 DKK1 DKK2 DLC1 DNMBP DOCK10 DOCK4 DPF3 DPYD DSEL DUSP4 E2F7 ECI2 ECT2 EMP1 ENC1 ESM1 EVI2A EXT1
F2RL2 FAM180A FANCI FOXD1 FOXM1 FRMD6 FRMPD4 FYB1 GDNF GEM GPAT3 GREM1 GTF2F2 H4C3 H4C5 HAS2 HBEGF HMGA1 HMGA2 IFFO2 IGFBP3 INPP4B INSIG1 INSYN2B IRF2BP2
IRS1 ITGA2 ITGA3 ITGA6 KCNJ15 KCNMA1 KIAA1549L KIF11 KIF14 KIF23 KIF4A KITLG KLF6 KNL1 KPNA2 KRT14 KRT80 LAMA1 LAMA4 LAMC2 LBR LMO7 LPAR1 LPXN LRRC17
LRRC2 LRRC38 MACIR MARCHF4 MBOAT2 MEAK7 MEST MET MFAP5 MMP14 MMP16 MPP4 MYEOV MYLK NABP1 NAV3 NCEH1 NCKAP5 NEDD4L NEFL NEGR1 NEK7 NEMP1 NF2 NLRP10
NMNAT2 NR2F2 NRG1 NRP1 NT5E NTM NTNG1 ODAD2 ODC1 PBK PCDH9 PDE1C PDE4DIP PDGFC PHLDA1 PHLDB2 PICALM PKIA PLAU PLCB4 PLS3 PODXL PPIF PRRX1 PSG4
PTPN22 PTPRN2 RAB3B RAI14 RALA RASA1 RASA3 RESF1 RGMB RGS4 RIN2 RND3 RPSAP52 RRM2 SAMD3 SCG5 SCN9A SDC1 SEMA3A SEMA7A SERPINB2 SERPINB7 SH2B3 SH3BP4 SH3KBP1
SHCBP1 SKA3 SLC20A1 SLC38A2 SLC39A10 SLC4A4 SLC4A7 SLC8A1 SLC9A7 SMC4 SMURF2 SNCAIP SPAG5 SPDL1 SPOCK1 SPRY2 SSR3 SSTR1 STARD13 STC1 STC2 STEAP3 STMN1 SYNJ2 TBC1D2
TBX3 TCF19 TGM2 THBS2 TIMP3 TLN2 TMCC3 TMEM158 TMEM200A TMEM237 TMSB4X TPM1 TRAK1 TRHDE TSC22D1 TSPAN14 TUBB UBASH3B VAT1L VEPH1 VIM XDH ZBTB38 ZNF185 ZNF792

Study: GSE134896
